Organism: Homo sapiens
Source: Enrichr library LINCS L1000 Chem Pert
Set type: genes differentially expressed after treatment with a drug or compound
Resource: https://clue.io/

Up-regulated or higher (39):
- ABCD3 (ATP binding cassette subfamily D member 3)
- ADAM10 (ADAM metallopeptidase domain 10)
- ADH5 (alcohol dehydrogenase 5 (class III), chi polypeptide)
- ADRA1A (adrenoceptor alpha 1A)
- ARFIP1 (ARF interacting protein 1)
- ARID5B (AT-rich interaction domain 5B)
- ASB4 (ankyrin repeat and SOCS box containing 4)
- BAIAP2 (BAR/IMD domain containing adaptor protein 2)
- BTBD2 (BTB domain containing 2)
- BUB1 (BUB1 mitotic checkpoint serine/threonine kinase)
- C11orf71 (chromosome 11 open reading frame 71)
- CACNG4 (calcium voltage-gated channel auxiliary subunit gamma 4)
- CACNG5 (calcium voltage-gated channel auxiliary subunit gamma 5)
- CCDC144A (coiled-coil domain containing 144A)
- CCKBR (cholecystokinin B receptor)
- CD40 (CD40 molecule)
- CTDSPL (CTD small phosphatase like)
- IL21R (interleukin 21 receptor)
- KIRREL1 (kirre like nephrin family adhesion molecule 1)
- LOX (lysyl oxidase)
- MBD2 (methyl-CpG binding domain protein 2)
- MBNL1 (muscleblind like splicing regulator 1)
- MLNR (motilin receptor)
- NOL3 (nucleolar protein 3)
- NPRL3 (NPR3 like, GATOR1 complex subunit)
- OTOF (otoferlin)
- PAGR1 (PAXIP1 associated glutamate rich protein 1)
- PLS1 (plastin 1)
- PNLIPRP2 (pancreatic lipase related protein 2 (gene/pseudogene))
- PRCP (prolylcarboxypeptidase)
- RASGRF1 (Ras protein specific guanine nucleotide releasing factor 1)
- RBMS1 (RNA binding motif single stranded interacting protein 1)
- RETREG2 (reticulophagy regulator family member 2)
- SMYD3 (SET and MYND domain containing 3)
- SORBS3 (sorbin and SH3 domain containing 3)
- TCF12 (transcription factor 12)
- TIPARP (TCDD inducible poly(ADP-ribose) polymerase)
- TRIM13 (tripartite motif containing 13)
- USP14 (ubiquitin specific peptidase 14)

Down-regulated or lower (68):
CACNA1I, MEAK7, AKT1, AGPAT4, DIRAS3, CEND1, CDHR1, IL27RA, CRB1, LAMB4, C6orf62, AGPAT1, ASAH1, NRIP3, ABCA6, ABCA5, SLC27A3, GPRASP3, TGFBR2, ADGRE3, GFI1B, ATP5MJ, FOLH1, IPO9, ADAM22,
H2BC8, ADCY1, GRK6, NR3C1, GYS1, ITCH, CD8B, IPO7, WASHC4, ACTG1, CDH18, BDH2, HMOX1, RAB11B, SH3BP5, RREB1, EPRS1, CMAS, KIAA0485, ALX3, GABRA4, AMIGO2, MAPKAPK5, NPC1, HNRNPH3,
CARMIL1, CCNC, ENPP1, CEP76, EPHB3, NRG1, ATP2A3, SATB1, ATP6V1D, CALY, ALOX12, NPR2, PSME4, PROS1, PIGH, CDC14B, BTD, CDKN2D

Set: CPC015 A549 24H-desoxymetasone-10.0
